RCN1
Homo sapiens, CM4AI KOLF21J CRISPRi Gene Perturbation Atlas, Harmonizome

Up-regulated genes (199):
CGGBP1, FAM240A, CIITA, TBX1, KIAA2013, SMPD1, SUGT1, TBC1D28, SLC26A1, HTR4, ANP32A, ZNF516, ZNF345, ANGPT4, CABP4, GRIN1, ITGB2, ZNF286A, NT5DC4, SPATA25, RPGRIP1L, SERPINE3, PADI1, ERCC5, FPR2,
PDZK1, MAT2A, SLC6A2, CES5A, OR2T8, TBX10, TTBK1, SYNCRIP, SLC26A4, NUTM2D, C11orf65, CD8A, COA5, ITGAD, GLB1L2, SLC35G5, COL11A2, RSPH10B, PTGER2, DMBX1, NFYA, CDCP2, SDE2, ATP6V0D2, PGM5,
VSIG10L2, TSPAN1, BBS1, IL31RA, RXRG, AQP6, SMPX, FATE1, TEX55, NPIPA8, DSEL, TMEM217, GNA15, C3orf22, ZNF492, SKA1, MAB21L3, PDCD1, FOXN4, OR10A4, H4C6, LAMB4, TRIM3, HOOK2, ADRA1B,
PCDHB12, KRTAP5-2, TRIM74, P2RX3, SPINK6, UNC45B, SIGLEC15, MAPK10, LOXL4, APOA1, AADACL3, HLTF, TMPRSS15, SVOP, LIPH, SLURP2, CH25H, LRPAP1, PCDHB6, HORMAD1, OLAH, NLRP10, LONRF3, ERICH6, CCDC198,
ITGBL1, PPP1R15B, CEL, DQX1, OR6B1, DDX4, NANOS3, HRH1, BTG4, MUCL3, CPNE7, SST, SERPINB11, BDKRB2, TNFRSF17, LOC124906010, TCIM, ART1, TARM1, ZNF750, PDZD9, MLX, PRKDC, ERMN, XKR3,
GPRC5A, CABP7, GNB1, MGAT2, PSG1, SLC2A9, NR1H4, SPACA3, LIM2, TCN1, HBZ, FAM161B, PCDHAC2, ZNF883, ABCA13, HTR3C, FYB2, ZNF239, CCL5, TACSTD2, TPTE, TREML1, RFX6, CHORDC1, HLF,
DEPP1, CLEC1A, TMEM254, MACROD1, TPX2, KCNK7, PTGFR, ATP1A4, BCO1, CFAP299, RGCC, SPATA31F1, LRRC72, OR2B6, STAP1, ANGPTL6, PCDHGC5, TMEM128, CFP, NOD2, SERPINC1, CCSAP, SFPQ, HNF1A, JAM3,
MYOZ2, ZAR1L, SOX9, LY6G6D, B3GNT6, GGTA1, HIGD1C, C20orf144, CHRNB3, TWIST1, FMOD, GH1, CLDN22, OR6J1, SPATS1, ATP6AP1, SLC22A25, PPP1R3C, SLC7A2, RCC2, KCTD1, CACNG3, PPP1R27, WDR83
